# Bithionol-59 mg/kg in Corn Oil-Rat-Bone marrow-3d

Organism: Rattus norvegicus
Source: Enrichr library DrugMatrix
Set type: genes differentially expressed in rat or human cells and tissues after a compound
Resource: https://ntp.niehs.nih.gov/drugmatrix/

Up-regulated or higher (312):
Abcb6, Acd, Acp5, Acta2, Adam15, Adra1b, Aif1, Akap17a, Akr1a1, Alad, Amfr, Anapc11, Ankfy1, Ap2m1, Apoa1, Araf, Arl2bp, Arrb2, Arrdc1, Asb6, Asic3, Atf6b, Atg101, Atg12, Atp5f1c,
Atp6v0b, B3GNT1, Babam1, Bach1, Bag6, Baz1b, Bnip3l, Bpgm, Btf3, C1qa, Calm3, Carhsp1, Cbln2, Cbx5, Ccdc22, Ccl6, Ccni, Cd2bp2, Cd53, Cdc42ep3, Cdh1, Cdipt, Cdk1, Cdk11bl1, Cdkn1b,
Cdr2, Cep85, Cert1, Chordc1, Chst12, Cib1, Cic, Clk3, Cln6, Clta, Cndp1, Cnn2, Coa5, Col2a1, Commd8, Cops4, Coq7, Cotl1, Cox7a2l, Creg1, Cstb, Cxcl12, Cyb5a, Daam1, Ddi2,
Ddx27, Dennd4b, Dennd6a, Diaph1, Dkc1, Dnajc8, Dnajc9, Dync1i2, Eef1b2, Eef1g, Eif3g, Eif3h, Emc3, Erp29, Etfb, Fam117a, Fam120a, Fancd2, Farsb, Fbl, Fbxo7, Fbxo9, Fcgrt, Fen1, Fgl2,
Fip1l1, Foxa3, Gadd45a, Gata1, Gatad2b, Gda, Glul, Gmfg, Gnb1, Gpcpd1, Gpsm3, Gpx3, Gripap1, Gstp1, Gusb, Gypc, H1f0, H2az2, Haus4, Hbs1l, Hdac1, Hdgfl2, Hemgn, Hip1r, Hmgn1,
Hnrnpk, Hnrnpm, Hspa5, Igfbp5, Ikzf5, Inpp5f, Ints13, Ip6k1, Itgb2, Itpa, Jchain, Kansl2, Kmt2b, Kmt5c, Lamp1, Lamtor2, Lamtor4, Laptm5, Lcn2, Lgals1, Lgals3bp, Lig1, Limd2, LOC120102456, LOC366772,
LOC685548, Lrg1, Lsm14a, Lsm5, Luc7l2, Lyl1, Lypla2, Lyz2, Mag, Manf, Mavs, Mdc1, Mfn2, Mgmt, Mif, Mki67, Mkrn1, Mmp14, Morc3, Mrpl43, Mrps12, Mrps35, Msrb1, Mta2, Mtarc2,
Mvd, Mybl2, Nap1l4, Ndufa3, Ndufa5, Ndufaf8, Ndufb8, Ndufs7, Nme1, Notch2, Nsun2, Nudt16l1, Nudt3, Nufip1, Nup210, Park7, Pcyt1a, Phf2, Pitpnm1, Plbd1, Popdc2, Ppp2cb, Prdx2, Prmt2ip, Prpf39,
Prps1, Prr13, Psmb3, Psmb4, Psmc1, Psmc4, Psmd13, Psmd2, Psme4, Ptp4a3, Ptpa, Ptpn18, Ptpn6, Pts, Puf60, Pum3, Pus1, Rab11a, Rac1, Racgap1, Ran, Rasa3, Rbm10, Rbm17, Rbm22,
Rbm3, Rfc1, Rnf10, Rnps1, Rpia, Rpl21, Rpl29, Rpl32, Rpl35a, Rpl39, Rpl6, Rps11, Rps17, Rps20, Rps3a, Rps5, Rps8, Rsad2, S100a9, Saal1, Sap18, Sart3, Sdf2l1, Septin9, Serbp1,
Sert1, Sf3b2, Slc7a9, Smad5, Smap2, Smox, Snrpb, Snw1, Son, Sparc, Spp1, Src, Srsf11, Ssb, St3gal5, Stat3, Stk38, Stmn1, Stmp1, Syk, Syvn1, Tacr1, Taf6l, Tap1, Tcf19,
Tcp1, Tcp11l2, Tmcc2, Tmem134, Tmem147, Tmem256, Tmem50a, Tollip, Tomm22, Tpcn1, Tpm4, Tpt1, Trappc1, Triobp, Tsc22d1, Ttyh3, Txnip, Ube2r2, Ubl3, Uqcrc2, Uqcrh, Usf2, Vdac2, Vps11, Vps72,
Vsir, Wbp2, Wdr1, Wdr83os, Ybx1, Ybx3, Ypel3, Ythdf1, Ywhag, Zfand6, Zfp868, Zmat2

Down-regulated or lower (288):
Mrps5 Ctsz Jagn1 Gsta2 Srsf5 Rgs19 Hprt1 Ldhal1 Ppp1cb Tfrc Ola1 Sptbn1 Cox5a Nedd8 Eif2s1 Fam76a Eif4a1 Elp2 Babam2 Arl6ip5 Smco4 Capn15 Actl6a Rpl10a Ppp4r1
Tmed7 Nedd4 Hck Rnf7 Alox5ap Pfkl Derl1 P4hb Cul3 Mgst1 Ilk Npm1 Stx1b Pdia4 Lars1 Trak2 Anp32e Snx5 Pcbp1 Mgat1 Ankrd46 Rack1 Asns Cd320 Adam10
Serp1 Mylk2 Tspan3 Psmc2 Resf1 Thpol1 Padi3 Arhgap27 Minpp1 Pabir1 Polr2c Gdi2 Psmb7 Tln1 Bcas2 Ghdc Calm2 Atp1a3 Gabarap Rbm8a Nkg7 Urah Slpi Pdrg1 Pole4
Mbd3 Pqbp1 Nfe2 Trim28 Ldha Srd5a3 Ptcd3 Eef1e1 Rbbp7 Timm13 Prf1 Pgk1 Zranb3 Ahcy Fermt3 Anxa1 H2ax Rgr Dstn Tubb5 Usp3 Fbxw5 Flna Rps19 Selenow
Ufsp2 Lbr Kcna2 C17h6orf62-ps1 Tmed2 Smc3 Nxt1 Cope Rnasel Cdc25b Hopx Arhgdib Apoo Rps15 Dek Emb Inpp5d Spcs3 Akt2 Cd37 Cbfb Hmgb2 Jkamp Exoc3l4 Gss
Bcl2l13 Ctbp1 Il2rg Sdcbp Hp Serf2 Mpst Atosb Selenof Micos10 Lig4 Sf3b3 Alas2 Fem1b Abi1 Prg2 Urod Arf5 Ppp2r1b Tmem14c Ubr7 Mrps23 Hspa8 Scn4a Cd36
Myh9 Cmtm7 Or1e35b Ppp1cc Cdkn2c Rb1 Dohh Sars1 Sh3bgrl3 Phospho1 Brox Tuba1b Txn1 Bloc1s2 Snx3 Cnpy3 Eif5 Dnmt1 Mmp2 Ubqln4 Tk1 Hipk1 Csrp1 Uso1 Pole
Fhl1 Abcb10 Rai14 Zfx Dhrs11 Vps51 Copa Serpina3m Lrba Hnrnpa1 Wipf1 Cfl1 Shmt2 Fcna Slc16a1 Atp5f1d Phb2 Kifc1 Srm Prelid1 Lsm8 Atp5mc2 Psma5 S100a4 C1h11orf58
Hnrnpf Dmac1 Rab27a Tmem223 Srgn Ca2 Cd48 Npc2 Use1 Tprg1l Uba2 Macroh2a1 Rpl10 Ddx42 Scarb1 Cept1 Acyp1 Tram1 Hspe1 Pdia3 Snrpel1 Sfpq Pycr2 Fth1 Plac8
Copb2 Cox7b Pgap6 Pklr Tubb4b Zfp260 Rabl6 Swi5 Ppp1r18 Fbh1 Slc7a7 Rmnd5a Psme1 Slc6a18 Cd63 Alox15 Pcf11 Hal Ccdc47 Plcl2 Lsp1 Rbm25l1 Rhoc Ddx6 Lcp1
Neu1 Katnbl1 Supt16h Taldo1 Rrp7a Ndel1 C1qc Vps25 Rpsa Kcnn4 Rpl12 Ostf1 Setd1a Deaf1 Plrg1 Fgf9 Rbm39 Atp5mc1 Ifit1 Ints14 Cyb561a3 Dusp7 Otud3 Prph Atp1b3
Emc10 Akt1 Hrg Atp5pb Sdhd Trir Ypel4 Pnp Fcnb Top1 Cish Dlgap5 Selenop
